Gene list: JAK1 knockdown 96h A549
Species: Homo sapiens
Database: Enrichr library L1000 Kinase and GPCR Perturbations
Set type: genes differentially expressed after knockdown, knockout, mutation or overexpression of the named gene
Resource: https://clue.io/

Up-regulated or higher (300):
A4GNT, ABCC9, ABHD17A, ABHD18, ACOX3, ADAM18, ADAM3A, ADAM7, ADAMTS8, ADAP2, ADARB2, ADD2, ADGRL2, ADRA1D, AGGF1, AGRP, ANGPTL8, ANKRD36BP2, ANO2, APBA2, APC2, ARHGAP6, ARHGEF3, ARHGEF38, ASIP,
ATP6AP2, AVPR1A, BMP5, BORCS6, BRINP1, BRSK2, BTG2, BTNL2, C1orf35, CACNA1E, CAMK1G, CAPN11, CAT, CCDC82, CCT8L2, CDADC1, CDK3, CFAP410, CFAP68, CHRNA4, CHRNB4, CLCA3P, CLSPN, CNOT4, CPLANE1,
CREB1, CRHR2, CRTAC1, CRYAA, CRYBA4, CSNK1E, CTBP2, CYP2A7P1, CYP3A43, DCUN1D2, DKFZP434C153, DLGAP1, DNAJC28, DSCR4, DTNA, DUX4L8, EFR3B, EMSY, ENTPD3, EPB41L4A, ERC2-IT1, ERN1, ERVMER34-1, EZH1, FAM135A,
FAM90A1, FBXL7, FBXW10B, FCGR1A, FFAR3, FGFR1, FOXD3, GAB1, GAD2, GAPDH, GBX1, GEMIN8, GGT5, GHSR, GJA5, GKN1, GPR12, GPR162, GPR21, GRIA4, GRID2, GRIK1, GRIN2A, GRIN2B, GRM5,
GUCY1A2, H2BC13, H4C6, HCG4, HCG4B, HCRTR1, HECW1, HNF4A, HOXA1, HTR2A, HTR4, HYAL1, IAPP, IFNA5, IGSF9B, IL17A, IMP4, IMPG1, INHBC, INVS, ITGA3, JUNB, JUND, KCNA1, KCNB2,
KCNH6, KCNK10, KCNK13, KCNMB2, KHDRBS2, KIAA0319, KIAA0753, KIAA1654, KIF25-AS1, KIR3DL1, KLF3, KLHL28, KLHL35, KRT19P2, KRT83, KRTAP2-4, LATS1, LINC01587, LOC100130741, LOC100131532, LOC100287387, LOC100507164, LOC100508797, LRTM1, LY6G6E,
MACF1, MAGEB1, MAGEB4, MAN1A2, MAP2K7, MAPK8IP3, MASP1, MAU2, MC3R, MCM3AP, MED25, MED9, MEOX2, MLNR, MORN1, MTFR1, MYCNOS, NAG18, NCAM1, NEU2, NEUROG3, NF1, NLRP3, NMUR1, NOL7,
NOX3, NPFF, NRAP, OGFOD3, OPRPN, OR10J1, OR1E1, OR2F2, OR2W1, OR7A10, P2RY4, PARP8, PBOV1, PCDH11X, PCDH11Y, PCDHB8, PCDHGA11, PCDHGB5, PDE12, PDE6C, PDE6H, PDGFB, PHIP, PITPNM3, PLA2G2F,
PLLP, POFUT2, PPARA, PPBPP2, PPP1R13L, PPY2P, PRO2964, PSG11, PVT1, RAB29, RAB33B, RAB40A, RAB9BP1, RAPGEF3, RARS2, RB1, RBM15B, RBP4, RBPJL, RCVRN, RGR, RIMS1, RLBP1, RMDN3, RNF5,
RPAP2, RPS6KA6, RREB1, RUNX1T1, SARDH, SCRN3, SIX3, SIX6, SLC19A4P, SLC25A30, SLC4A10, SLC6A7, SLC7A4, SLITRK2, SMIM2, SNAPC4, SNTG2, SNX13, SOHLH2, SOX18, SPAM1, SPATA31F2P, SRD5A3, SRP14, ST8SIA3,
SURF1, TAAR5, TACR1, TACR3, TAF1, TAF13, TAF9B, TAS2R13, TAS2R16, TAS2R9, TBR1, TDRKH, TEF, THAP9, THPO, TLL1, TMEM8B, TNP2, TP53TG1, TRAPPC13, TRIM3, TRMT44, TRPC6, TTC22, UPK2,
USP53, VEGFB, VPS72, WWC2, ZCCHC14, ZEB2, ZIM2, ZNF132, ZNF137P, ZNF225, ZNF268, ZNF355P, ZNF460, ZNF471, ZNF493, ZNF550, ZNF571, ZNF674, ZNF695, ZNF749, ZNF771, ZNF780B, ZNF81, ZSCAN26, ZXDB

Down-regulated or lower (300):
AAGAB, ABCC2, ABCG2, ACADS, ADAM20, AIMP2, AKAP4, ALKBH4, AMELY, ANAPC5, ANKRD40CL, AP4S1, APBB1, ARAF, ARAP1, ARFRP1, ARHGAP19, ARL1, ARL8B, ASL, ATAD3A, ATOSB, ATP6V0A2, B4GALT4, BAAT,
BABAM2, BAD, BARX2, BBS4, BCL7B, BECN1, BRIP1, BUB1, C11orf21, C11orf24, C12orf43, C1orf159, C1orf174, CAAP1, CACNG3, CACNG5, CCDC106, CCDC22, CCDC51, CCDC86, CDC25A, CDC25C, CDC27, CDH15, CENPA,
CENPF, CENPN, CEP192, CERS6, CHCHD3, CHMP1B, CHMP6, CHRD, CLCN1, CLCNKB, CMPK1, CMTR1, COA7, COPG1, COPS3, COQ3, COTL1, COX10, CPNE6, CPSF7, CRYM, CUL2, CYP2C18, CYP4F12, CYREN,
DAG1, DDI2, DEGS1, DGUOK, DHX57, DMAC2L, DNA2, DNM2, DOK4, DPYSL2, DTNB, DUX1, ECHDC1, EEF1A1, EEF1D, EFCAB11, ELP3, ENOPH1, ESPN, ETV4, EVX1, EXOG, EZH2, FAM110D, FAM66D,
FANCC, FBXO24, FCN2, FIP1L1, FIRRM, FOXM1, FOXO3, GAB2, GCLM, GLRX5, GMFB, GMPPA, GNA14, GNAI2, GP5, GPN1, GPR107, GTF2A2, GTSE1, GUCA1B, GUCY2C, H2AJ, H2AX, HAT1, HAUS5,
HJURP, HMGB1, HNF1A, HRAS, IGKC, IL17RC, IL24, INPP5J, IPO4, IRS4, IRX4, ISCA1, ITGA2B, ITPR3, KALRN, KCNC2, KCNK7, KCTD2, KCTD9, KDM4D, KIF1C, KIF20B, KIF2A, KLHDC10, KNTC1,
LFNG, LHX5, LOC100129648, LRCH4, LRRC31, LSM3, LYN, MAP2K2, MAPKAP1, MAT2A, MBNL3, MBOAT7, MCUR1, MEST, MGLL, MIA2, MIIP, MKI67, MLXIPL, MNX1, MPPED1, MRPS12, MTA2, MYB, MYH6,
NAGLU, NCAPG2, NDUFB1, NEK4, NET1, NF2, NISCH, NOC4L, NOL9, NOX5, NR2F6, NUDT1, NUP205, NUP210, OGFOD2, OSGEPL1, PACS2, PCDH1, PDIA6, PEX3, PFN1, PGAP2, PGK2, PHF10, PHF7,
PIGO, PIK3CG, PIMREG, PLCH1, PLIN2, PLK4, POLA2, POLR2C, POU6F1, PPIH, PRDM5, PRKAR2A, PSMD1, PSME2, PTDSS2, PUF60, PUS1, PWP1, PYCR1, QRICH1, QRSL1, RAB35, RAD51, RBM42, RBM48,
RCC1, RCC1L, RECQL4, REST, RFC3, RFK, RHEB, RNASEH2A, RNF8, RPL15, RPL23A, RPLP1, RPN1, RPP30, RPS10, RPS18, RPS29, RPSA, SAFB, SART3, SASH1, SCTR, SH3BP1, SHPK, SIRPB1,
SLC25A21, SLC39A2, SLC44A4, SMARCD1, SMC4, SMYD5, SNAPC3, SNRNP27, SNX4, SORT1, SPAG5, SPCS1, SRRT, SS18L2, ST8SIA2, STMN3, STRN, STUB1, SULT2B1, SUZ12, TAF5, TATDN2, TCERG1, TCP1, TIMM9,
TMPO, TNP1, TOLLIP, TP53TG5, TPM2, TRIB3, TSC22D2, TSPAN3, TTLL4, TUBA4A, TUBB, TUBB6, UBR7, UNC45A, UTP11, UTP18, UXT, VPS28, WDR44, XRCC5, ZBTB11, ZBTB14, ZDHHC6, ZNF174, ZNF384
